Gene list: OR52N4
Species: Homo sapiens
Database: Harmonizome dataset LINCS L1000 CMAP CRISPR Knockout Consensus Signatures
Description: olfactory receptor family 52 subfamily N member 4 (NCBI Entrez Gene Database, 390072)
Link: https://ncbi.nlm.nih.gov/gene/390072
Set type: gene perturbation
Association: gene-gene associations by differential expression of gene A following perturbation of gene B
Measurement: gene expression by L1000 assay

Increased expression (250):
FABP4, TFPI2, LTF, PROM1, SFRP1, VTCN1, TSPYL5, RPS4Y1, AZGP1, MGP, ALDH1A3, CXCL14, EIF5A, GABRP, CFB, CRYAB, GUCY1A1, APOD, ARHGAP29, RRAGD, CP, C1R, ZBTB16, MMP7, SVIL,
G0S2, ADH1B, PRKAR2B, CYP1B1, C1S, RTN1, C3, SCG5, COL6A2, NRN1, CHP1, PLK2, GAS1, MT1X, SRPX, TMEM158, PDGFRL, COX7A1, CXCL1, PRR7, HSPA1A, PIK3R1, TYRP1, CXCL12, FSTL1,
PRUNE2, GNG11, HMGCS1, MCAM, PPP1R1A, NIBAN1, ADIPOQ, POLR2D, BEX4, CHRDL1, CXCL6, TM4SF1, PLN, SORBS1, ACSL1, ASPN, NPY1R, SYNM, PLAAT3, BIN1, ADI1, SPON2, KLK5, CRISP3, GEM,
EPHX1, ABCA8, SPARCL1, TGFB1I1, MBL2, TUBA1A, NAMPT, LRIG1, SORBS3, A2M, SLPI, PFN2, NFIB, GPX3, RBPMS, OLFM4, DCT, H1-0, EIF1AY, GAL, ABHD6, IGFBP6, PMP22, PLIN2, PTP4A3,
NPY, NMU, ZSCAN18, ARPP19, ALDH1A2, ICAM2, CILP, PDP1, GULP1, KRT23, DLD, PLIN1, CLGN, GPM6B, TNNI2, BBX, DEGS1, AK4, ADAMTS1, LCN2, CPVL, LY96, CPB1, KLHL21, DNAJA3,
SERPINF1, GPRC5B, IGF1, ENPP4, PUF60, PDE2A, ZNF91, PITX3, TNFAIP6, PALMD, CALML5, PDLIM3, BCHE, KLF2, ALCAM, CLEC2B, ACTA1, HPRT1, DPT, DCLK1, SNCA, PLTP, JCHAIN, MYH2, RARRES1,
LAPTM4B, FGF13, CFH, KLHL41, IGFBP2, PIP, KRT14, LST1, NDN, TPD52, ART3, SORBS2, RAP2A, GPNMB, GNA11, SLC26A2, MIA, CENPU, ENO3, METRN, SLURP1, LHFPL6, GYG1, CYRIB, BNIP3,
MCOLN1, CRABP2, GNAS, TSNAX, KIF5C, ACAT1, LYRM1, XPNPEP1, MMD, HOMER2, SCGB2A2, NNMT, PFN1, MBNL1, MAOB, ROPN1B, PLA1A, VCAM1, C1RL, KRAS, SLC24A3, FRZB, PSCA, GAS7, KRT15,
SERPING1, IGFBP1, LAMP2, GPD1L, IFITM3, KDM5D, DCHS1, SHMT1, TFPI, SLC39A4, GAMT, KYAT3, IL7R, LDOC1, LTBP2, ANP32E, WWTR1, SPOCK1, CLDN3, S100A12, DPYSL2, ANPEP, KRT5, KANK1, KRT10,
RGS4, MYBPC2, RAPSN, NFAT5, RNF115, ATP6V0E2, BRD4, TLCD3A, FGG, FABP7, SPHK1, CGRRF1, SOAT1, PDLIM2, FZD6, DES, LY75, TNNT3, SFRP4, PAPSS1, LSM12, CD320, ANGPTL2, JUND, GTF3A

Decreased expression (250):
XIC EZR RELB LRRN3 CEACAM6 SERPINA1 AUTS2 S100A10 ABCG2 ZNF589 ABCC3 COG7 CAMK2N1 EPHB2 ROBO1 CEACAM5 AGR2 ABHD4 NDRG1 AHNAK GPM6A CANT1 FBP1 SLC7A11 XPO7
DHRS2 FERMT1 CEMIP ALDH5A1 TFF3 HPGD ITM2C CEBPA HSD11B2 CDH17 PLEK2 GRB7 FCGBP GPX2 SATB2 PFKP SLC2A1 LRRC59 ANOS1 FGFR3 KCNN4 VEGFA NFKBIE ADAP1 LAMB3
MAP3K5 MYO1B SIK1 FBN2 TCIM VAMP8 ASXL2 GPA33 TRAPPC3 FZD5 NPIPB3 TFRC PTPRN2 PUDP MBOAT7 LGALS4 SFTPA2 SH2D4A MISP CTSC KLF4 ZNF721 SFTPB MAMLD1 CREB3L1
MXI1 STK10 SORL1 PPFIBP2 PLS1 AKR1C3 CYCS NEDD9 UST MYRF OLFM1 PHLDA2 SLC4A1 TMPRSS4 MRC2 ARNT2 BCAS1 ANXA2P2 ST6GALNAC2 GCNT3 DMD WNK1 DAZAP2 REEP5 NUDT4
NAGK TSPAN8 ACSF2 MUC2 SHC1 DACH1 TP53I3 NDNF ETHE1 GJA1 WARS1 CCNB1 TFF1 MPPED2 LASP1 GPRC5A MAST4 LRP4 BCL11A SPRR3 CEACAM7 HEPH SFTPC ANXA2 DCTN4
TMEM41B SPINK4 SCD5 SMC1A UNC13B IRF8 GBP2 COL7A1 CROT TUFT1 CD55 PBX3 CYP27B1 LGR4 PSG5 UBE2E3 GDI2 MMP12 PIP5K1B CTNNA1 SH3GL3 HMGCS2 ATP5F1B CEP43 SH3BP4
SLC2A3 GUSBP3 CANX TRH DDX11 GUCY2C SELENBP1 KRT20 TBX2 SIRT3 DMTF1 CNN2 DSP STAC DMBT1 SEMA4G KLHDC8A TPBG JAK2 IRF9 VIL1 PTPN7 RNH1 MAGED2 ATXN1
MUC5B SLC16A4 AOC1 MID1 GSE1 SPATS2L TCAF1 KDM5B TAL1 NPR3 NFE2L3 NKX2-1 PRR11 SKAP1 EPS8L3 ATP2C2 ZC3HAV1 FXYD3 MIR22HG MCL1 CLDND1 NOD2 SPR IKBKE CDH11
NEBL PCK2 ALDH18A1 ACAT2 ZDHHC14 COPZ1 CES3 SLC25A6 NR4A2 POU4F1 ACAA2 ZNF160 AREG TRAF3 UFC1 ACACA BLVRB NFKB1 TMEM176B DDX17 STX3 RRAS2 LAMC2 ZNF395 SHROOM2
ELL2 GDE1 RRP8 BPGM ANKFY1 LPCAT1 FLNB MED1 ITGB4 THY1 ARHGEF12 HUWE1 CHN1 PLXNA1 BBS4 CDX1 H2BC5 PRMT5 BCL3 EPB42 WNT5A MLLT3 BDKRB1 TAOK3 TFCP2
